Organism: Homo sapiens
Source: Harmonizome dataset LINCS L1000 CMAP Signatures of Differentially Expressed Genes for Small Molecules
Set type: small molecule perturbation
Association: gene-small molecule associations by differential expression of gene following small molecule perturbation
Measurement: gene expression by L1000 assay

Increased expression (38):
1060P11.3, APOBEC3G, ASNS, ATF3, CDC42BPA, CFB, CHAC1, DDIT3, DDIT4, DEPP1, DHRS2, EMP1, FTH1, HMOX1, IFITM1, ISG20, MFAP2, MT1X, MYC, NEAT1, NEBL, NFKBIA, NUPR1, PCK2, PLAU,
PSMF1, S100A14, S100A8, SAT1, SCYL3, SDC1, SDC4, SRRM2, TIPARP, TRIM2, TSC22D3, TXNIP, UPP1

Decreased expression (26):
- ANKRD10 (ankyrin repeat domain 10)
- ATF5 (activating transcription factor 5)
- CDC25A (cell division cycle 25A)
- DEGS1 (delta 4-desaturase, sphingolipid 1)
- FASTKD5 (FASTK mitochondrial RNA regulator 5)
- FBXO21 (F-box protein 21)
- GNAQ (G protein subunit alpha q)
- HBD (hemoglobin subunit delta)
- HSPA1A (heat shock protein family A (Hsp70) member 1A)
- IGF2BP3 (insulin like growth factor 2 mRNA binding protein 3)
- IL13RA2 (interleukin 13 receptor subunit alpha 2)
- IL6ST (interleukin 6 cytokine family signal transducer)
- KIF14 (kinesin family member 14)
- MTDH (metadherin)
- NCALD (neurocalcin delta)
- NFIB (nuclear factor I B)
- NOP56 (NOP56 ribonucleoprotein)
- PDGFC (platelet derived growth factor C)
- PDLIM5 (PDZ and LIM domain 5)
- RAD23B (RAD23 nucleotide excision repair protein B)
- SFPQ (splicing factor proline and glutamine rich)
- TCF4 (transcription factor 4)
- TGM2 (transglutaminase 2)
- TSPAN13 (tetraspanin 13)
- UBE2G2 (ubiquitin conjugating enzyme E2 G2)
- WT1 (WT1 transcription factor)

Gene list: BRD-K51443908_-666_MCF7_6.0_h_10.0_um
